Gene set: cisplatin DB00515 human GSE47856 sample 3148
Species: Homo sapiens
Database: Enrichr library Drug Perturbations from GEO
Study: GSE47856
Set type: genes differentially expressed after treatment with a drug or compound
Resource: http://www.ncbi.nlm.nih.gov/geo/

Up-regulated or higher (453):
C9orf72, TBC1D32, HSD17B6, MOSPD2, TAS2R46, FAM124A, DGKI, ZNF567, TFPI, IMMP2L, TNN, MRAP2, EMP1, FSIP2, SNORA1, FBXL13, ENPP5, KCNA5, CCDC112, GPR160, APOBEC3H, LEF1, LRRTM4, DNAJC15, AOAH,
ZNF846, GIPC3, GXYLT2, IFITM1, SERTAD4, ZBED11, KCND2, ADAM20P1, MYO3B, ZNF254, APLNR, MIR219A2, DCLK2, SLFN11, LINC00665, FER, INTS6, ZIC3, DLEU2L, PWAR6, CCNE2, BFSP1, PCDHB4, ATRX, ZNF716,
CYP4Z2P, KLF3-AS1, FRZB, TOB1, ZNF781, IKBIP, DPPA4, DDIT3, LIPH, ZNF708, SYNPR, NRIP1, SNORA14B, MPV17L, OCR1, ZNF431, APOBEC3C, LY75-CD302, TMEM154, CIMAP3, MANSC1, CCDC146, SAMD9L, ZNF667-AS1, IFIT5,
CCNYL2, IL6ST, LNPEP, FAR2, FLJ38379, SNORD116-6, PLCB4, CLEC6A, DRAXIN, ZMAT1, CLEC4D, CDKL3, ASCC3, CHST15, RNF43, PRO2012, BRD10, DRAM2, ANKRD36BP1, CLTRN, VCAN, KIAA1217, HAS2, CEPT1, SNORD116-24,
ZNF141, DTWD1, TMEM64, PEAK1, AP1S2, CLEC4E, UGT8, GPM6B, PGAP1, CD200, ZNF320, MOXD1, FGD4, GNG2, MEIS1, CFAP95, EFHC2, PRDM1, HINT3, SNORD59B, INPP5D, CDKN1A, DPP4, BTBD8, JPX,
FLT1, PTPN3, ZNF605, SLC34A2, FMN1, GSAP, LINC01152, ADAM21P1, IFNA10, DNAJC28, ANKRD20A8P, NANOG, PARGP1, MAPK10, GATM, ZNF252P, NR1D2, ZNF43, TRAPPC2, KLHL4, CAPS2, ZNF204P, C9orf85, CROT, LOC100130428,
RBMS3, C1S, PLPP1, PROS1, ZNF92, CTSO, ZNF876P, ZNF10, CXCL16, SERTAD2, GABRB3, TNFRSF19, SELENOP, CEP162, CFTR, BRMS1L, ANKRD26, H3C6, ZNF675, BMP5, LGI1, TXNDC16, APLF, PPEF1, SOS1,
ERAP2, ADGRL4, ZNF506, PLEKHG1, TCP11L2, KCNT2, SESN1, SAT1, CFLAR, CABYR, RPE, TM4SF1, GLRB, ZDHHC21, MGAT4A, PLPPR5, LXN, ANKRD20A12P, LRRC17, AUTS2, SNORA2B, TEX9, CASP4, IFI16, IMMP1L,
HTR1D, CRIPTO, SNORA8, COBL, ZDHHC14, LAMP5, IP6K3, ZNF860, CHI3L2, OLIG3, ATP8B4, GYPB, DLK1, KRABD4, TPD52L1, NAALAD2, ADHFE1, SYT1, SPOPL, POU5F1P4, NCR3LG1, LMBRD2, SERPINI1, MYO6, ZNF273,
CLCA2, NECAB1, STRA6, CACNB2, WASHC3, EHF, LUM, MMP2, IL18, DEFB131A, ERVH48-1, OCLM, SFR1, SNORD116-16, MIRLET7F1, SNORD117, LINC02877, TSPAN11, MSL3B, GLT8D2, SCG3, TRGV5, PLAAT3, MSX1, PTP4A1,
SEMA3E, GAD1, PPM1D, KIAA1586, SLC24A5, ZNF100, GPR141, SLC35G5, HIVEP2, ERV3-1, PHF11, CPE, B3GNT2, ATP6V1G2-DDX39B, FAS, SLC9A2, STOX1, KITLG, TRANK1, GDF3, ZNF610, SLF1, DACT1, ZNF582, LOC100134868,
PLA2G7, YAF2, SLC44A5, PLAAT4, ZNF354B, ATOSA, ABCA1, TMEM217, TMEM52B, TTC14, PLK2, A2M, HS6ST2, PIH1D2, KAT2B, LRRC37B, ZMAT4, CDKL5, ANGPT2, FLJ45950, TMEM131, DDX60L, POSTN, FKBP7, HMCN1,
SETDB2, OPN1MW, ALMS1P1, MIR519B, ZNF430, ZNF726, HFM1, TIMM21, CLK1, ST8SIA6, EDA2R, GJA5, C2orf15, COL1A1, MFAP5, SGMS2, PDLIM3, PAK2, TMEM229B, SNX16, DDB2, CEP170P1, SLC25A27, TMEM232, UGGT2,
MSX2, RESF1, NMI, GDF15, SLITRK6, PRKG1, CLXN, GXYLT1, ERVK-4, RPL23AP53, SCRN3, TEX15, SPMIP11, SOCS4, REEP3, HEY2, NCEH1, RNASE1, SAMD9, CREBRF, CALCRL, NCKAP5, C2orf80, SNORD116-25, MCTP1,
EXPH5, LOC100130691, FAM221A, PPM1K, MIR186, LAPTM5, ILDR2, LHFPL6, RRM2B, ZNF709, ZNF738, CDH9, GBX2, ARID5B, LRRN3, FAT4, UBLCP1, ZNF91, DRAM1, RNF217, SHISA3, PTCHD4, TP53INP1, MGARP, NRXN3,
SVEP1, LPAR6, CD36, CNTNAP3, CAPN11, ZMAT3, ZNF578, FAM184A, EPS8L2, ERMN, ANXA4, SPINK1, ZNF124, PRICKLE1, SCARNA9, MYRFL, LATS1, ZNF33B, RIPOR2, UNC13A, FAM133A, CLYBL, RNU11, S100B, EFCAB7,
DNAJC12, SLC16A4, MTM1, TRPC6, MICU3, LOC157740, TIGAR, MIR103B2, TMEM71, RPL23P8, HLA-DPA1, ZNF626, SNORD116-18, KPNA5, PRDM14, PCDHB12, CFAP70, SUMO1P3, ACAD11, ZNF681, EPAS1, NTF3, ARHGAP42, BMPR2, RPS27L,
PBLD, SPMIP9, S100A2, MIR106A, FAM20A, GLIPR1L2, MBNL3, ZNF654, TAL2, FRMPD2, NIPSNAP3B, CD109, PAMR1, GRHL3, DAZL, WNT8A, SNORD116-1, PARP9, SLC16A10, PMFBP1, ADGRG6, AAK1, KLHL41, FLI1, FST,
ZNF493, SLC15A2, ZNF138

Down-regulated or lower (146):
FLNA PMPCA AURKB LINC02899 DDX23 TMEM147 EDF1 FAM230B LILRA3 LCN10 FGFBP3 MAPK8IP1 KRT7 POLR2E CRSP8P PRSS3P2 ID1 TSPAN4 SNORD3D GAS2L1 SLC1A5 TRIM71 GPS1 PLP2 NABP2
ECHDC2 DHRS2 LSS GPT2 FEV H2AX PCK2 NQO1 NUDC WDR18 PRMT1 BTBD6 ULBP1 FZD8 NHP2 ASS1 LOC100289656 TMEM88 TAGLN2 AAMP MAGEC3 PLEK2 FSCB LPA SFRP1
MT1F H1-10 MT1G INHBE NELFB LMNA FAM167A-AS1 FGFR4 YARS1 SLC7A3 DBX1 UBE2S NAT16 MYC APRT RRP9 CFAP77 LINC01356 MIRLET7A3 SNRNP25 TWF2 FOXO3 CHRNA7 ASNS RAB34
MRPS24 MRPL12 CLTB ASB6 TMSB10 ABCB6 CARS1 VARS1 VASP PYCR1 LIMK2 PRDX5 MCM5 MVD KATNB1 BOP1 GOT1 GATA6 MT2A AARS1 RUVBL2 H2AC21 MTHFD1L MARS1 CHAC1
TAGLN CD320 H1-0 H4C14 MVK ACOT7 LRRC59 UQCRC1 ANAPC15 TIMM44 MT1L INSIG1 LINC00898 PNMA2 ACOT1 RIMS3 FOXRED1 MOGAT3 H2AC4 EPB41L4A-AS2 MXRA8 PSMC3 SLC7A5 FLJ25715 SHOX2
B4GALT2 EIF4EBP1 PIK3AP1 OR2A2 MIR99A CNDP2 HAX1 H4C15 CENPV ADRM1 TMA7 PSMD3 SHMT2 MT1A ALDH1L2 ID3 CYC1 MYL6 MT1X OR1K1 TBXA2R
